# Anethole trithione_SW48

Organism: Homo sapiens
Source: Harmonizome dataset Tahoe Therapeutics Tahoe 100M Perturbation Atlas
Set type: drug perturbation
Association: gene-drug perturbation associations by differential expression of gene following drug perturbation
Measurement: gene expression by RNA-seq

Anethole trithione perturbation in SW48 cell line (Tahoe Therapeutics)

Increased expression (100):
- HSPA5 (heat shock protein family A (Hsp70) member 5)
- ACTG1 (actin gamma 1)
- HMGA2 (high mobility group AT-hook 2)
- LAMB3 (laminin subunit beta 3)
- ITGA2 (integrin subunit alpha 2)
- HSP90AA1 (heat shock protein 90 alpha family class A member 1)
- HSPA8 (heat shock protein family A (Hsp70) member 8)
- MYH9 (myosin heavy chain 9)
- DSPP (dentin sialophosphoprotein)
- AHNAK (AHNAK nucleoprotein)
- HSP90B1 (heat shock protein 90 beta family member 1)
- SEPTIN9 (septin 9)
- EGFR (epidermal growth factor receptor)
- PTMA (prothymosin alpha)
- LAMC2 (laminin subunit gamma 2)
- LAMA4 (laminin subunit alpha 4)
- MPRIP (myosin phosphatase Rho interacting protein)
- TPT1 (tumor protein, translationally-controlled 1)
- IER3 (immediate early response 3)
- MACF1 (microtubule actin crosslinking factor 1)
- HNRNPA2B1 (heterogeneous nuclear ribonucleoprotein A2/B1)
- TMSB10 (thymosin beta 10)
- RCOR1 (REST corepressor 1)
- NUP50 (nucleoporin 50)
- SNX9 (sorting nexin 9)
- MYO5B (myosin VB)
- YWHAZ (tyrosine 3-monooxygenase/tryptophan 5-monooxygenase activation protein zeta)
- OSBPL10 (oxysterol binding protein like 10)
- SMAD3 (SMAD family member 3)
- ITGB1 (integrin subunit beta 1)
- RPL3 (ribosomal protein L3)
- KRT18 (keratin 18)
- ZHX2 (zinc fingers and homeoboxes 2)
- DYNC1H1 (dynein cytoplasmic 1 heavy chain 1)
- USP9X (ubiquitin specific peptidase 9 X-linked)
- AKAP13 (A-kinase anchoring protein 13)
- MBOAT2 (membrane bound glycerophospholipid O-acyltransferase 2)
- DOCK5 (dedicator of cytokinesis 5)
- CLIP2 (CAP-Gly domain containing linker protein 2)
- KLF5 (KLF transcription factor 5)
- HDAC4 (histone deacetylase 4)
- EEF1A1 (eukaryotic translation elongation factor 1 alpha 1)
- PLEC (plectin)
- SRRM2 (serine/arginine repetitive matrix 2)
- ABR (ABR activator of RhoGEF and GTPase)
- HDLBP (high density lipoprotein binding protein)
- PLAUR (plasminogen activator, urokinase receptor)
- RABGEF1 (RAB guanine nucleotide exchange factor 1)
- JARID2 (jumonji and AT-rich interaction domain containing 2)
- SQSTM1 (sequestosome 1)
- FLNA (filamin A)
- ATP2B1 (ATPase plasma membrane Ca2+ transporting 1)
- AKAP12 (A-kinase anchoring protein 12)
- SPTAN1 (spectrin alpha, non-erythrocytic 1)
- DSCAM (DS cell adhesion molecule)
- IGSF9B (immunoglobulin superfamily member 9B)
- EFNB2 (ephrin B2)
- PDIA4 (protein disulfide isomerase family A member 4)
- PPP3CA (protein phosphatase 3 catalytic subunit alpha)
- HIVEP2 (HIVEP zinc finger 2)
- SORL1 (sortilin related receptor 1)
- KLF6 (KLF transcription factor 6)
- SLC5A3 (solute carrier family 5 member 3)
- CDC42BPB (CDC42 binding protein kinase beta)
- HNRNPU (heterogeneous nuclear ribonucleoprotein U)
- EXT1 (exostosin glycosyltransferase 1)
- ZSWIM6 (zinc finger SWIM-type containing 6)
- LMNA (lamin A/C)
- H1-4 (H1.4 linker histone, cluster member)
- KLC1 (kinesin light chain 1)
- EZR (ezrin)
- MAP3K20 (mitogen-activated protein kinase kinase kinase 20)
- LRRFIP1 (LRR binding FLII interacting protein 1)
- GPC5 (glypican 5)
- MYH14 (myosin heavy chain 14)
- EMP1 (epithelial membrane protein 1)
- CMIP (c-Maf inducing protein)
- CREB5 (cAMP responsive element binding protein 5)
- RASAL2 (RAS protein activator like 2)
- HOMER1 (homer scaffold protein 1)
- APLP2 (amyloid beta precursor like protein 2)
- ENO1 (enolase 1)
- CTTN (cortactin)
- PRKDC (protein kinase, DNA-activated, catalytic subunit)
- SYNE2 (spectrin repeat containing nuclear envelope protein 2)
- LPP (LIM domain containing preferred translocation partner in lipoma)
- FHL2 (four and a half LIM domains 2)
- KRT8 (keratin 8)
- SERBP1 (SERPINE1 mRNA binding protein 1)
- SPATS2L (spermatogenesis associated serine rich 2 like)
- ACTN4 (actinin alpha 4)
- CTSB (cathepsin B)
- HSP90AB1 (heat shock protein 90 alpha family class B member 1)
- SMYD3 (SET and MYND domain containing 3)
- CALR (calreticulin)
- SDC4 (syndecan 4)
- DNAJA1 (DnaJ heat shock protein family (Hsp40) member A1)
- FERMT1 (FERM domain containing kindlin 1)
- ACTN1 (actinin alpha 1)
- RAP1GAP2 (RAP1 GTPase activating protein 2)

Decreased expression (100):
- CD36 (CD36 molecule (CD36 blood group))
- CD55 (CD55 molecule (Cromer blood group))
- OXR1 (oxidation resistance 1)
- GPRC5A (G protein-coupled receptor class C group 5 member A)
- RUNX2 (RUNX family transcription factor 2)
- PHLDA1 (pleckstrin homology like domain family A member 1)
- RPL35A (ribosomal protein L35a)
- P4HA1 (prolyl 4-hydroxylase subunit alpha 1)
- STRN3 (striatin 3)
- ERO1A (endoplasmic reticulum oxidoreductase 1 alpha)
- PPFIBP1 (PPFIB scaffold protein 1)
- COG5 (component of oligomeric golgi complex 5)
- RAD51B (RAD51 paralog B)
- HDAC2 (histone deacetylase 2)
- PUM2 (pumilio RNA binding family member 2)
- TAF1D (TATA-box binding protein associated factor, RNA polymerase I subunit D)
- PDLIM5 (PDZ and LIM domain 5)
- TOP1 (DNA topoisomerase I)
- RBM25 (RNA binding motif protein 25)
- GARS1 (glycyl-tRNA synthetase 1)
- IMMP2L (inner mitochondrial membrane peptidase subunit 2)
- PTBP2 (polypyrimidine tract binding protein 2)
- BRWD1 (bromodomain and WD repeat domain containing 1)
- RNF145 (ring finger protein 145)
- NFIA (nuclear factor I A)
- FAR1 (fatty acyl-CoA reductase 1)
- NEK7 (NIMA related kinase 7)
- GOLGA4 (golgin A4)
- MAP4K5 (mitogen-activated protein kinase kinase kinase kinase 5)
- SREK1 (splicing regulatory glutamic acid and lysine rich protein 1)
- IGFBP3 (insulin like growth factor binding protein 3)
- TNFRSF10B (TNF receptor superfamily member 10b)
- WDR43 (WD repeat domain 43)
- KDM6A (lysine demethylase 6A)
- WAC (WW domain containing adaptor with coiled-coil)
- PCBP2 (poly(rC) binding protein 2)
- NR4A1 (nuclear receptor subfamily 4 group A member 1)
- PPP2R2A (protein phosphatase 2 regulatory subunit Balpha)
- SERPINB1 (serpin family B member 1)
- VCL (vinculin)
- USP3 (ubiquitin specific peptidase 3)
- EREG (epiregulin)
- MTHFD1L (methylenetetrahydrofolate dehydrogenase (NADP+ dependent) 1 like)
- PNISR (PNN interacting serine and arginine rich protein)
- FTH1 (ferritin heavy chain 1)
- G2E3 (G2/M-phase specific E3 ubiquitin protein ligase)
- GPHN (gephyrin)
- KHDRBS1 (KH RNA binding domain containing, signal transduction associated 1)
- TXNRD1 (thioredoxin reductase 1)
- SRSF11 (serine and arginine rich splicing factor 11)
- IARS1 (isoleucyl-tRNA synthetase 1)
- RPS6KA3 (ribosomal protein S6 kinase A3)
- TBL1XR1 (TBL1X/Y related 1)
- FNDC3A (fibronectin type III domain containing 3A)
- CD46 (CD46 molecule)
- FAT1 (FAT atypical cadherin 1)
- RPS6KA5 (ribosomal protein S6 kinase A5)
- SMCHD1 (structural maintenance of chromosomes flexible hinge domain containing 1)
- RBPJ (recombination signal binding protein for immunoglobulin kappa J region)
- ZCCHC7 (zinc finger CCHC-type containing 7)
- ANAPC5 (anaphase promoting complex subunit 5)
- NCEH1 (neutral cholesterol ester hydrolase 1)
- SLCO1B3 (solute carrier organic anion transporter family member 1B3)
- HIBADH (3-hydroxyisobutyrate dehydrogenase)
- MBNL1 (muscleblind like splicing regulator 1)
- ECT2 (epithelial cell transforming 2)
- SLC25A36 (solute carrier family 25 member 36)
- PARD3 (par-3 family cell polarity regulator)
- RPS29 (ribosomal protein S29)
- TCERG1 (transcription elongation regulator 1)
- PCNX1 (pecanex 1)
- PHF14 (PHD finger protein 14)
- MIPEP (mitochondrial intermediate peptidase)
- KMT2E (lysine methyltransferase 2E (inactive))
- RAB6A (RAB6A, member RAS oncogene family)
- UBA6 (ubiquitin like modifier activating enzyme 6)
- PKP4 (plakophilin 4)
- SLC7A11 (solute carrier family 7 member 11)
- RFX7 (regulatory factor X7)
- MLLT10 (MLLT10 histone lysine methyltransferase DOT1L cofactor)
- SCFD1 (sec1 family domain containing 1)
- UBE2K (ubiquitin conjugating enzyme E2 K)
- ITCH (itchy E3 ubiquitin protein ligase)
- METTL15 (methyltransferase 15, mitochondrial 12S rRNA N4-cytidine)
- SLMAP (sarcolemma associated protein)
- NAMPT (nicotinamide phosphoribosyltransferase)
- CEP152 (centrosomal protein 152)
- LRPPRC (leucine rich pentatricopeptide repeat containing)
- HSD17B12 (hydroxysteroid 17-beta dehydrogenase 12)
- ZMYM2 (zinc finger MYM-type containing 2)
- TNKS (tankyrase)
- EDAR (ectodysplasin A receptor)
- PHC3 (polyhomeotic homolog 3)
- MED13L (mediator complex subunit 13L)
- SEC24B (SEC24 homolog B, COPII component)
- TSC22D2 (TSC22 domain family member 2)
- PTEN (phosphatase and tensin homolog)
- ERBIN (erbb2 interacting protein)
- NFXL1 (nuclear transcription factor, X-box binding like 1)
- PPP1R9A (protein phosphatase 1 regulatory subunit 9A)
